BRD-K02708799_GSK-1059615_A549_24_h_0.37_um
Homo sapiens, Harmonizome dataset LINCS L1000 CMAP Signatures of Differentially Expressed Genes for Small Molecules

Set type: small molecule perturbation
Association: gene-small molecule associations by differential expression of gene following small molecule perturbation
Measurement: gene expression by L1000 assay

Increased expression (3):
EFEMP1, GNG11, NRGN

Decreased expression (16):
1060P11.3, ASNS, CCL2, COL5A1, CYP51A1, HMGCS1, KLK10, KRT17, LCN2, MAGEA3, MAGEA6, MME, MYBPC1, PSPH, S100A8, SERPINA1
